Organism: Homo sapiens
Source: Enrichr library LINCS L1000 Chem Pert
Set type: genes differentially expressed after treatment with a drug or compound
Resource: https://clue.io/

Up-regulated or higher (21):
- ARHGAP32 (Rho GTPase activating protein 32)
- MLLT11 (MLLT11 transcription factor 7 cofactor)
- C6orf47 (chromosome 6 open reading frame 47)
- ERLIN1 (ER lipid raft associated 1)
- CDHR1 (cadherin related family member 1)
- CBFA2T2 (CBFA2/RUNX1 partner transcriptional co-repressor 2)
- CASQ2 (calsequestrin 2)
- NOTCH1 (notch receptor 1)
- CLTA (clathrin light chain A)
- TMEM258 (transmembrane protein 258)
- DLGAP1 (DLG associated protein 1)
- STX1A (syntaxin 1A)
- DLGAP4 (DLG associated protein 4)
- TRIM13 (tripartite motif containing 13)
- NAXD (NAD(P)HX dehydratase)
- CCHCR1 (coiled-coil alpha-helical rod protein 1)
- CA12 (carbonic anhydrase 12)
- ARHGAP28 (Rho GTPase activating protein 28)
- GTF2I (general transcription factor IIi)
- BATF (basic leucine zipper ATF-like transcription factor)
- EP400 (E1A binding protein p400)

Down-regulated or lower (15):
ADD3, RUVBL1, FAM149B1, ACSBG1, IGFBP1, ARHGAP33, DKK3, ARFGEF1, IL13RA1, IPO13, CDC42BPA, NOX4, HBB, INPP5D, SH3BP5

Gene set: CPC013 HCC515 6H-hy-10161-10.0
